CPC001 PC3 6H-brefeldin a-10.0
Homo sapiens, Enrichr library LINCS L1000 Chem Pert

Set type: genes differentially expressed after treatment with a drug or compound
Resource: https://clue.io/

Up-regulated or higher (107):
ERLIN1, RFPL2, CAPN10, WNT7A, CCND1, MNAT1, NPEPL1, UBE2C, GRID2, ACTN2, DRD2, CDH3, POLE2, GCFC2, CHRM3, COL8A2, SOD2, RGS5, AK2, APEH, RPA1, DNAH9, CYP2W1, IL27RA, FOXRED2,
GADD45A, SLC30A10, CNTN1, SRC, AKR1C2, MSX1, SQLE, FBXL12, EPN2, REEP4, ENSA, CPD, PRKAG2, CEP76, SRGN, CDC45, ADH5, PLSCR2, SLC38A6, CCL25, C5, RREB1, ISL1, PRX, ADCY2,
PLXNA1, GRIK1, KLHDC2, JUN, SLC29A1, C2CD5, FRS3, MARS1, RFX1, SERPINB13, FERRY3, CCKAR, DNMT3L, LRPAP1, CDHR1, TRAPPC3, PPP1R14B, CREB1, CHST5, ABR, PLCE1, ATP2C1, PKLR, ASRGL1, DENND2D,
MAIP1, PLXDC1, PODXL, CCNC, CA14, DCAF10, NRXN2, CBLL1, ENTREP3, DBNDD1, RNASEH2A, VAV3, SLC22A5, CRTAC1, SPINK2, HSD17B11, FKBP15, SLC27A3, EPOR, ANP32A, SNCA, FSCN1, SOX11, RPA2, PLXNB1,
SPPL2B, LSM14A, RUNX3, KIF5C, CLEC4A, RFC5, NQO2

Down-regulated or lower (52):
- AP1M2 (adaptor related protein complex 1 subunit mu 2)
- DRAM1 (DNA damage regulated autophagy modulator 1)
- ATF7IP (activating transcription factor 7 interacting protein)
- CNNM3 (cyclin and CBS domain divalent metal cation transport mediator 3)
- DPYSL3 (dihydropyrimidinase like 3)
- FGA (fibrinogen alpha chain)
- ETV5 (ETS variant transcription factor 5)
- MTERF3 (mitochondrial transcription termination factor 3)
- RECK (reversion inducing cysteine rich protein with kazal motifs)
- HCN2 (hyperpolarization activated cyclic nucleotide gated potassium and sodium channel 2)
- HLA-DMA (major histocompatibility complex, class II, DM alpha)
- ACOT7 (acyl-CoA thioesterase 7)
- ST7 (suppression of tumorigenicity 7)
- EML3 (EMAP like 3)
- CHD8 (chromodomain helicase DNA binding protein 8)
- ARHGAP25 (Rho GTPase activating protein 25)
- EXO5 (exonuclease 5)
- DNAL4 (dynein axonemal light chain 4)
- CENPC (centromere protein C)
- EPS15 (epidermal growth factor receptor pathway substrate 15)
- CEP85 (centrosomal protein 85)
- DTNB (dystrobrevin beta)
- LINC01565 (long independently transcribed non-coding RNA 1565)
- CALU (calumenin)
- ATP6V0E1 (ATPase H+ transporting V0 subunit e1)
- HADHA (hydroxyacyl-CoA dehydrogenase trifunctional multienzyme complex subunit alpha)
- TSR3 (TSR3 ribosome maturation factor)
- ADAMTS7 (ADAM metallopeptidase with thrombospondin type 1 motif 7)
- CLDN18 (claudin 18)
- CNTNAP2 (contactin associated protein 2)
- CALM1 (calmodulin 1)
- BET1 (Bet1 golgi vesicular membrane trafficking protein)
- ATP2B1 (ATPase plasma membrane Ca2+ transporting 1)
- CCNF (cyclin F)
- DAP (death associated protein)
- PUF60 (poly(U) binding splicing factor 60)
- PHGDH (phosphoglycerate dehydrogenase)
- DDX27 (DEAD-box helicase 27)
- CD68 (CD68 molecule)
- DOP1A (DOP1 leucine zipper like protein A)
- IPO7 (importin 7)
- ZNF148 (zinc finger protein 148)
- RTN3 (reticulon 3)
- ADCK2 (aarF domain containing kinase 2)
- ATG9A (autophagy related 9A)
- MELK (maternal embryonic leucine zipper kinase)
- EED (embryonic ectoderm development)
- CD8B (CD8 subunit beta)
- ANXA11 (annexin A11)
- ANXA10 (annexin A10)
- LPGAT1 (lysophosphatidylglycerol acyltransferase 1)
- GAPDH (glyceraldehyde-3-phosphate dehydrogenase)
